# NRP2

Organism: Homo sapiens
Source: Harmonizome dataset CM4AI KOLF21J CRISPRi Gene Perturbation Atlas
Set type: gene perturbation
Association: gene-gene perturbation associations by differential expression of gene A following perturbation of gene B
Measurement: gene expression by RNA-seq

neuropilin 2. This gene encodes a member of the neuropilin family of receptor proteins. The encoded transmembrane protein binds to SEMA3C protein {sema domain, immunoglobulin domain (Ig), short basic domain, secreted, (semaphorin) 3C} and SEMA3F protein {sema domain, immunoglobulin domain (Ig), short basic domain, secreted, (semaphorin) 3F}, and interacts with vascular endothelial growth factor (VEGF). This protein may play a role in cardiovascular development, axon guidance, and tumorigenesis. Multiple transcript variants encoding distinct isoforms have been identified for this gene. [provided by RefSeq, Jul 2008] (NCBI Entrez Gene Database, 8828)

Increased expression (214):
ALX4, MUCL3, UBE2L5, RGPD4, GML, RAPSN, APOH, COL11A2, TNR, OR10A2, GMNC, MINDY4B, EDN1, MINK1, MILR1, CD226, MST1, TAS2R5, SLC25A34, SIX3, PCDHB6, TMEM176A, SCRG1, GJA9, CELF3,
CDH5, ZNF503, TXLNB, P2RY6, IL12RB1, HES3, RNF39, C2orf78, HBZ, GNRHR, DRGX, ZNF492, C3orf22, TRPV6, GCKR, PECAM1, SIGLEC1, FETUB, BMP3, OR2J3, SIRPB2, PGBDF, IL18R1, DMP1, ITK,
MINAR2, LBHD2, EIF2S3B, ST6GALNAC1, BEND2, CAPN9, SPATA31H1, VN1R1, CCDC190, EZHIP, TEX50, LRRC8C-DT, REELD1, LOC124903372, CFAP97D2, SMIM35, AKAIN1, LHFPL7, DNAAF1, OR6F1, PRR18, TBX5, APOBEC4, CXCL16, AMBP,
CHRD, OR10AG1, TNFRSF19, CCR9, S100G, ASB9, RDH8, MYL10, KHDC1L, GATA6, LTB, GPR83, STPG2, LY6S, KIAA1755, LAIR1, KLK11, KLK3, KLK2, TSPAN32, PTPN20, DNAJC22, LY96, RIPPLY2, PDCD1LG2,
ASTL, NUTM2A, NT5C1B, ERMN, BMX, SEC14L3, FAM177B, HKDC1, SPATA3, EFCAB3, HUS1B, PCDHGA3, NUPR1, CNTF, MUC13, FNDC5, PCDHGB4, MS4A7, RGS8, QRFP, AMER3, ZPLD1, TAS2R43, DRC1, GOLGA8T,
ANGPTL5, MMP10, IL37, OR52N1, R3HDML, FGF4, SLC36A3, SDSL, TMPRSS15, FKBP1C, LMAN1L, CGA, ADAP1, PHGR1, GRAPL, OR56B4, LGALS12, DCX, SLC51B, CNGB1, MAU2, ZIC3, RABEP2, POGK, NME3,
NACAD, XPO6, MRPL22, ECSCR, CA14, ZNF134, ABHD17C, SLC71A2, DNAL1, TMEM50B, FAM167A, SBNO1, NUP58, SULT4A1, EXOSC6, DIPK2A, NAPB, ZNF449, TBC1D19, CD8A, BCO1, HEG1, SLC25A12, CRPPA, AMMECR1L,
KCNB1, SHROOM2, ZNF805, PRPS1, CCDC192, B3GALNT2, DTD1, PLEKHA4, SAAL1, TBC1D25, SMG9, FANCA, ESPN, TTC19, LEMD2, CSAD, SLC25A41, NOP2, FCN3, ZNF804A, NBDY, C1QTNF3, DOK6, ASIC1, DCAF8,
ANKRD49, PIANP, CYB5B, KAT14, TOP3B, ARHGEF10L, ASCC1, USP28, MAP9, SLC52A2, CYP27C1, INTS13, NECAP1, XRN1

Decreased expression (111):
- G0S2 (G0/G1 switch 2)
- SERPINF2 (serpin family F member 2)
- GOLGA8H (golgin A8 family member H)
- FBP2 (fructose-bisphosphatase 2)
- ASNS (asparagine synthetase (glutamine-hydrolyzing))
- ALKBH5 (alkB homolog 5, RNA demethylase)
- MAMDC4 (MAM domain containing 4)
- CPSF4L (cleavage and polyadenylation specific factor 4 like)
- FUT3 (fucosyltransferase 3 (Lewis blood group))
- FAM161B (FAM161 centrosomal protein B)
- SLC6A12 (solute carrier family 6 member 12)
- TMPRSS5 (transmembrane serine protease 5)
- RASD1 (ras related dexamethasone induced 1)
- SERPIND1 (serpin family D member 1)
- ZNF534 (zinc finger protein 534)
- PARP15 (poly(ADP-ribose) polymerase family member 15)
- OPN1SW (opsin 1, short wave sensitive)
- POPDC2 (popeye domain cAMP effector 2)
- ACOX2 (acyl-CoA oxidase 2)
- TMEM132E (transmembrane protein 132E)
- DYDC1 (DPY30 domain containing 1)
- TOMM20L (translocase of outer mitochondrial membrane 20 like)
- C8orf74 (chromosome 8 open reading frame 74)
- RASSF6 (Ras association domain family member 6)
- ZBED6 (zinc finger BED-type containing 6)
- CBY2 (chibby family member 2)
- TTC22 (tetratricopeptide repeat domain 22)
- ZEB2 (zinc finger E-box binding homeobox 2)
- TMEM255A (transmembrane protein 255A)
- SLC36A2 (solute carrier family 36 member 2)
- MUSK (muscle associated receptor tyrosine kinase)
- ISG20 (interferon stimulated exonuclease gene 20)
- SPMAP2L (sperm microtubule associated protein 2 like)
- C2orf80 (chromosome 2 open reading frame 80)
- RFX6 (regulatory factor X6)
- LMOD2 (leiomodin 2)
- ACTL8 (actin like 8)
- ITGAL (integrin subunit alpha L)
- OPRM1 (opioid receptor mu 1)
- FXYD3 (FXYD domain containing ion transport regulator 3)
- STMN1 (stathmin 1)
- ZNF599 (zinc finger protein 599)
- BTBD17 (BTB domain containing 17)
- SRSF1 (serine and arginine rich splicing factor 1)
- PGLS (6-phosphogluconolactonase)
- RIPK4 (receptor interacting serine/threonine kinase 4)
- MUC19 (mucin 19, oligomeric (gene/pseudogene))
- HACD4 (3-hydroxyacyl-CoA dehydratase 4)
- KIAA0586 (KIAA0586)
- DUOX1 (dual oxidase 1)
- CACNB1 (calcium voltage-gated channel auxiliary subunit beta 1)
- SNAPC3 (small nuclear RNA activating complex polypeptide 3)
- WDR72 (WD repeat domain 72)
- PHACTR1 (phosphatase and actin regulator 1)
- SLC45A1 (solute carrier family 45 member 1)
- VARS1 (valyl-tRNA synthetase 1)
- PPP1R3E (protein phosphatase 1 regulatory subunit 3E)
- CADM3 (cell adhesion molecule 3)
- C17orf75 (chromosome 17 open reading frame 75)
- GALNTL6 (polypeptide N-acetylgalactosaminyltransferase like 6)
- FBXO31 (F-box protein 31)
- SMPD2 (sphingomyelin phosphodiesterase 2)
- CCDC93 (CCC complex scaffolding subunit CCDC93)
- SNAPC2 (small nuclear RNA activating complex polypeptide 2)
- NUDT1 (nudix hydrolase 1)
- C1QTNF6 (C1q and TNF related 6)
- FOXP1 (forkhead box P1)
- AKR1E2 (aldo-keto reductase family 1 member E2)
- HYPK (huntingtin interacting protein K)
- PKLR (pyruvate kinase L/R)
- FXYD2 (FXYD domain containing ion transport regulator 2)
- NFIX (nuclear factor I X)
- PCMT1 (protein-L-isoaspartate (D-aspartate) O-methyltransferase)
- GIPC2 (GIPC PDZ domain containing family member 2)
- PSMB10 (proteasome 20S subunit beta 10)
- HORMAD2 (HORMA domain containing 2)
- TMEM79 (transmembrane protein 79)
- AHI1 (Abelson helper integration site 1)
- RECQL5 (RecQ like helicase 5)
- SYT16 (synaptotagmin 16)
- IKBKG (inhibitor of nuclear factor kappa B kinase regulatory subunit gamma)
- MICALL1 (MICAL like 1)
- CMC1 (C-X9-C motif containing 1)
- PAH (phenylalanine hydroxylase)
- KCNIP4 (potassium voltage-gated channel interacting protein 4)
- TIAM1 (TIAM Rac1 associated GEF 1)
- ALDH1L2 (aldehyde dehydrogenase 1 family member L2)
- RPS26 (ribosomal protein S26)
- MIEF1 (mitochondrial elongation factor 1)
- HFE (homeostatic iron regulator)
- C3 (complement C3)
- MRPL48 (mitochondrial ribosomal protein L48)
- CABLES2 (Cdk5 and Abl enzyme substrate 2)
- TMEM141 (transmembrane protein 141)
- ABLIM2 (actin binding LIM protein family member 2)
- WDR81 (WD repeat domain 81)
- POLR1G (RNA polymerase I subunit G)
- PLA2G2A (phospholipase A2 group IIA)
- MYL5 (myosin light chain 5)
- S1PR1 (sphingosine-1-phosphate receptor 1)
- KIF24 (kinesin family member 24)
- ATP6V0E1 (ATPase H+ transporting V0 subunit e1)
- RNF38 (ring finger protein 38)
- FGF1 (fibroblast growth factor 1)
- CA2 (carbonic anhydrase 2)
- ATF5 (activating transcription factor 5)
- C2orf69 (chromosome 2 open reading frame 69)
- FAM120C (family with sequence similarity 120 member C)
- TRIM39 (tripartite motif containing 39)
- PCSK4 (proprotein convertase subtilisin/kexin type 4)
- THADA (THADA armadillo repeat containing)
